Organism: Homo sapiens
Source: Enrichr library LINCS L1000 Chem Pert
Set type: genes differentially expressed after treatment with a drug or compound
Resource: https://clue.io/

Up-regulated or higher (14):
NPEPL1, ADSL, IGHM, PPP1R14B, IDH2, RPA1, GZMK, RREB1, BRD3OS, IER3IP1, ABR, REEP4, NR2E3, DNAJC9

Down-regulated or lower (10):
EBLN2 CLCN7 PIK3R3 CEP97 ZNF821 TMCO1 CTNNAL1 APPBP2 AMDHD2 CARMIL1

Set: CPC012 A375 6H-stock2s-69948-10.0
